# Up-regulated Proteins In Striatum Of 6 Mon HD Q175 Mice Vs Q20 PXD006302

Organism: Homo sapiens
Source: Enrichr library HDSigDB Human 2021
Set type: gene signatures collected for Huntington's disease research
Resource: https://www.hdinhd.org/

Genes (284):
ELAVL2, JAM3, IARS1, ELP2, FSD1L, TOMM34, GIT2, CLPX, MACF1, MPDZ, NELFB, VIM, RMDN1, GANAB, EML2, NUDT12, WDR35, GPRIN1, TSPAN15, PMM2, PRKRA, FBXO44, RTN3, AMACR, SND1,
ACOX3, CPD, TUT1, MRFAP1, ASL, NEK9, ACY3, FAH, PCK2, RPL7A, RAB21, METAP1, EXOSC6, PLXNB3, KLHL11, RTN4, CTSA, BCAS1, PLEKHA7, THA1P, NRDC, STUB1, EPRS1, HACL2, ADCYAP1R1,
ARSB, RAB31, DYNC2H1, PYGM, VPS37A, GLG1, CPOX, PTGR1, PCDH19, MAP2, H1-5, RBM3, TM7SF2, ADSS1, CKAP4, VIPAS39, CNNM3, FBXO22, GNAO1, RSPH4A, STX12, DDX3X, MRPL13, PALD1, SNTB1,
SH3GLB2, TJP2, ATAD1, PTPRN2, PLPPR2, FAHD2B, PHKA2, EIF2S3, CDC50A, STXBP6, CHDH, COQ10A, HSD17B11, MRPL53, DCP1B, HADHA, TSN, PYROXD1, STAT1, POT1, GDI1, FARSA, PSAT1, PCSK1N, MYO1C,
RPS3, PDS5A, SNX1, GIGYF2, GNG11, DDX21, ZNF830, AHI1, SPRYD7, S100A4, DDX3Y, ERMN, LRP1, GCN1, RASSF8, RPL17, GLB1, ACADVL, GNAI2, RDX, CAPZB, RDH11, SMCHD1, PCBD2, ENPP6,
RAB4B, RAPGEF3, MCCC1, CDKN1B, M6PR, PSME2, PTPDC1, RABEPK, RPL27, AIMP1, S100A16, UFL1, VLDLR, FAHD2A, UBR2, LNPEP, ACADM, NPM1, HAP1, RRBP1, DOCK5, DDX41, RICTOR, MRPL3, GOLGB1,
GRK2, CLYBL, ITCH, SEC23B, RPL10A, ANXA5, LYRM1, NAGK, CLIC4, PKM, PREPL, ANKRD40, ETF1, MAP4, LCP1, SMG9, VPS26C, FGF1, DIS3, CHMP2B, MSH6, TIMP2, FHL1, RASA3, ABCA2,
RAB4A, PLCB4, HEBP2, DGKG, RALYL, IFT22, MYO1D, MRFAP1L1, DMAC2L, ACTL6B, NACAD, ACOT2, CMTR1, RMDN3, FABP7, GABRG1, MTMR6, RPS2, TTC3, MSRB2, GSTO1, KNDC1, CIRBP, EIF3B, CHD3,
GCDH, TRIM32, SHMT2, CLDN12, TPT1, STARD5, FBXO10, AS3MT, HADHB, ATAT1, FUBP1, IFT122, ADAM10, CDC42EP1, PEPD, GSPT2, IRGM, DCAF8, ZNF483, NEK7, RPL7, PRKAR1A, SCRN2, TP53BP1, DUS3L,
TM9SF4, RANBP6, XRCC5, EIF3M, TSNAX, CDC42BPA, ILDR2, EDNRB, MAPDA, ANLN, UCK1, PLRG1, EIF2S3B, C2CD2, RPL6, MACROD1, MTA3, PYCR2, PAFAH1B3, MRI1, COG5, RPL31, TMEM278, EPS15, METAP2,
BTF3, RPS4X, ATP8A1, RPS17, PFAS, GMPS, DEPDC5, ERAP1, SEPTIN4, ELAPOR2, RPS24, ACOT1, MAP7D2, GPRASP1, NRIP3, SNX32, NDE1, ATP11C, SIRT2, TRIP12, GNA12, FAM169A, COMMD8, CERS2, DHX36,
CTSF, KCND3, PSME1, CFDP1, COMMD3, TPT1P8, LANCL3, SRSF6, OGFOD1
